Montelukast
Homo sapiens, Enrichr library LINCS L1000 Chem Pert Consensus Sigs

Set type: genes differentially expressed after treatment with a drug or compound
Resource: https://maayanlab.cloud/sigcom-lincs/#/Download

Up-regulated or higher (248):
ABCC4, ABCE1, ABCG1, ACSL5, ADGRF5, ADGRL2, ADPGK, AKAP7, AKR1B10, ALOX5, ANKRD6, AP2S1, AQP3, ARG1, ARHGEF9, ARL5A, ARPP21, ASF1A, ATP8A1, BAZ1A, BEX3, BEX4, BTBD3, C4BPA, CASP7,
CBFA2T3, CCK, CCNB2, CD200, CD40, CD55, CD8A, CDA, CDKN2C, CEACAM7, CHMP4A, CHST2, CIAPIN1, CLDN10, CLIC2, COA3, COBLL1, COPS7A, COQ2, CPE, CREG1, CRYM, CXCL12, CYBA, CYCS,
DAPK1, DCK, DCPH1, DCTD, DHRS2, DLX2, DMD, DNAJA3, EDEM1, EDNRB, EGFL6, EGR3, ELOVL6, EMP2, ESR1, EVI2A, FBXO11, FBXO3, FCER1A, FCGR3B, FCN1, FGF13, FGFR3, FMO5, FOLR1,
FOSB, FOXG1, FRZB, FUS, FXYD3, FZD1, G3BP2, GALNT1, GAS1, GNG11, GOLGA8A, GPR37, GRIA2, GUCY1A1, HAT1, HERC2, HSD17B11, ICAM2, ID1, IFI30, IFI44, IFRD2, IGFBP2, ITGA6, ITGAE,
ITM2A, KCNS3, LDB2, LEF1, LEPR, LMO2, LPAR6, LPCAT1, LRRC41, LUM, LY6E, LYPD3, MAGEH1, MAP2K4, MBOAT7, MCM6, MCOLN1, MDFIC, MEF2C, MEIS2, MMP11, MMP9, MN1, MNDA, MPZL2,
MRPS16, MRTFB, MSL1, MSX1, MTX2, MYH10, NDEL1, NDRG2, NDUFAF4, NECAP1, NEFH, NETO2, NFE2, NID1, NLGN4X, NOP10, NPTX2, NPY1R, NR4A1, NRGN, NXN, OBSL1, OLFM1, OLFML3, P3H2,
PACSIN3, PAFAH1B1, PALMD, PCDH8, PDE10A, PDE4A, PDLIM2, PHACTR2, PHTF2, PLBD1, PLCB1, PLEKHA5, PLK2, PLSCR4, PMS1, POLE2, POLR3K, PON2, PPBP, PPP1R3C, PTK2, PTPN3, PTPRM, PTS, QPCT,
RAD23B, RADX, RAPGEF2, RARRES2, RASGRP1, RBX1, REV1, ROBO1, RRM2, RTN2, S100A12, S100P, SACM1L, SAMSN1, SATB2, SELENBP1, SELENOW, SERPINA1, SEZ6L2, SGK1, SH3GL2, SHOX2, SHROOM2, SLC17A6, SLC25A12,
SLC25A13, SLC25A14, SLC25A46, SLC37A4, SLPI, SMPDL3A, SNAI2, SNCA, SOWAHC, SOX17, SPON1, SPTSSA, SST, STAT1, SUB1, SV2B, TAC1, TACSTD2, TARBP1, TARP, TBC1D9, TCEAL9, TCIM, TCN1, TDO2,
TFPI2, TGFA, TMEM14B, TMEM158, TMEM33, TMSB15A, TPBG, TRAPPC3, TSFM, TSPAN12, TSPAN13, TSPAN7, TXNDC9, TYRO3, TYROBP, UBE2E3, UBP1, UBQLN2, UNC50, UXT, VAPB, VRK2, WNT5A

Down-regulated or lower (247):
ABLIM1, ACAN, ACOX2, ACSF2, ACTA2, ACTB, ADO, AHCYL1, AHNAK2, AK4, AKAP1, ALCAM, ALDH1A3, ALDH3B1, ALDH6A1, ANK2, ANO1, AP2B1, APOD, AREG, ARHGAP29, ATF3, ATP6V0E2, AUTS2, BAG2,
BBX, BHLHE41, BIK, BTG1, CALM3, CALR, CAPN2, CASP2, CBX1, CCDC86, CCN5, CD9, CDC25B, CDC42EP3, CDKN1A, CES1, CES2, CFD, CFDP1, CHAC1, CHEK1, CHRNA3, CIAO3, CILP, CLIC4,
CLU, COL9A3, COMP, COPE, CPA3, CRYAB, CSRP1, CST6, CTSZ, CUEDC1, CXADR, CYFIP2, CYP51A1, DCAF7, DDIT4, DDR2, DHCR7, DKK1, DLD, DNAJB2, DPEP1, DPT, DPYSL3, DSP, DSTN,
EEF1D, EFCAB14, EHD1, EIF2S3, ENPP1, EREG, FABP4, FADS2, FAM107A, FASN, FBN2, FERMT1, FHL1, FLNA, FN1, G6PD, GADD45B, GATM, GFOD1, GLUL, GMDS, GOLIM4, GPNMB, GPRC5A, GPX3,
GRB7, GSN, HLA-A, HLA-B, HLA-DQA1, HMBOX1, HMGCS1, HSPA6, IDH3B, IFI6, IGFBP5, IGFBP6, IGLL1, IPO13, ISLR, ITGB4, ITPKB, JUND, KHDRBS3, KLF5, KRT14, KRT19, KRT5, KRT6A, KRT6B,
KRT7, KRT81, LAMC2, LIF, LMOD1, LPXN, LRRN3, LSP1, LSS, LTBP2, MAB21L1, MAB21L2, MAD1L1, MAN2B1, MAP1A, MATN2, MBP, MSMO1, MSN, MT1X, MXRA7, MYO9B, NDRG1, NEBL, NES,
NFIB, NKX3-1, NPDC1, NPIPB3, NR2F6, NTRK2, NUPR1, NVL, OAT, PAN2, PCDH9, PCNA, PCOLCE2, PCP4, PDE8B, PEBP1, PFKP, PIK3IP1, PIP, PKM, PLA2G2A, PLAAT3, PLEKHB1, PLPP3, PRELP,
PRSS12, PRUNE2, PSMB8, PTGIS, PTN, PTPRA, PTPRCAP, QDPR, RAB5B, RARRES1, RBPJ, RCBTB1, RHOC, RIN2, RNF125, RNF19B, RRAGC, RRAGD, RRAS, RUBCNL, S100A2, SAT1, SCARB1, SCD, SCGB2A2,
SCRG1, SDC4, SDCBP, SERPINA5, SFN, SFRP1, SLC12A2, SLC25A1, SLC2A5, SLC38A1, SLC39A4, SMAD3, SMS, SOBP, SORL1, SOX9, SPARC, SPOCK1, SPRR1B, SQLE, SQSTM1, SRC, STK38L, STT3A, SYBU,
SYNM, TAOK3, TCF4, TCN2, TG, TIMP1, TNIK, TOX3, TPO, TPSAB1, TPSB2, TSC22D3, TUBB2A, TUBB2B, UCHL1, VAT1, VIM, WBP2, YBX1, ZKSCAN1, ZNF395, ZNF652
